BRD-K08714182_SERICETIN DIMETHYL ETHER_VCAP_24.0_h_10.0_um
Homo sapiens, Harmonizome dataset LINCS L1000 CMAP Signatures of Differentially Expressed Genes for Small Molecules

Set type: small molecule perturbation
Association: gene-small molecule associations by differential expression of gene following small molecule perturbation
Measurement: gene expression by L1000 assay

Increased expression (101):
ASRGL1, DKK1, ARPP19, TUBA1A, TNFSF10, GATA3, CCN1, PNKP, SNN, APOD, CILP, BIN1, PERP, PACSIN3, HEBP2, CXCL12, KIF20A, AKR1C2, FZD2, CHRDL1, NQO1, FXYD1, WEE1, CD36, CCN2,
CYP1B1, CES1, AKR1C3, EFS, DLC1, TUBB6, EML3, LGALS3, SMTN, S100A11, NOTCH2, COL6A3, TIMP1, HDC, OSR2, XIST, RHOB, TGFBR2, LGALS1, ANPEP, PLK1, DES, ALDH1A1, PLEKHF2, TGFBR3,
ILK, WASHC4, AKR1C1, MLLT11, ADAMTS5, GTSE1, FMO5, REG1B, GNG11, CRISPLD2, ALDOC, SRPX, COL9A3, ATF3, ANXA2, SLC37A4, S100A6, S100A13, ERBB3, SCARB2, KIF14, FBLN1, CCNG2, PSMB8, TIMP3,
HSPB8, OAS1, MX1, H1-10, ID1, RBPMS, FHL1, MICB, CAPG, TMPO, TCTA, TPD52L1, ADH1B, MOXD1, IRF9, RELB, GPER1, CLEC2B, FGFR3, HLA-B, CBR3, P2RY14, CAVIN2, S100A10, BAG3,
THBS1

Decreased expression (93):
ATXN1, MECOM, QKI, TRIM29, SCARB1, CDK14, CASK, PUS7, ASCC3, MYH10, C1QBP, DPH2, IGHM, NME1, CFI, RPL22, STAR, EIF5A, TBC1D16, DDX3Y, CREM, CDC42BPA, NELL2, MYC, FKBP11,
MAST4, SLC16A1, PPIF, 1060P11.3, RPS21, TEX10, ZMIZ1, PTK2, BBX, BDH1, MAGEA6, SORL1, CP, ROBO1, EIF4A1, ZNF331, PYCR1, SRI, IARS1, GALNT1, NEAT1, NT5DC2, HNRNPA3, GALNT7, CTNND1,
PFKP, EIF1AY, BGN, MAP2K5, SMARCC1, SERINC5, COL5A2, PEG3, IGL, CASP7, NUDCD3, MAGEA3, CRTAP, GOLGA4, IGKV4-1, DDX10, LOC100272216, HSP90AB1, TOMM20, IMPDH2, TSEN2, RRS1, MINK1, KDM5D, ST7,
DKK3, KIF5C, WDTC1, SLC25A13, RPL31, IGF1R, LEF1, KRT23, ATP9A, CA1, AKAP1, TTC3, MME, MXI1, NPIPB3, METRN, EIF2B3, LAMA3
